Gene list: GJB3
Species: Homo sapiens
Database: Harmonizome dataset LINCS L1000 CMAP CRISPR Knockout Consensus Signatures
Description: gap junction protein, beta 3, 31kDa. This gene is a member of the connexin gene family. The encoded protein is a component of gap junctions, which are composed of arrays of intercellular channels that provide a route for the diffusion of low molecular weight materials from cell to cell. Mutations in this gene can cause non-syndromic deafness or erythrokeratodermia variabilis, a skin disorder. Alternative splicing results in multiple transcript variants encoding the same protein. [provided by RefSeq, Jul 2008] (NCBI Entrez Gene Database, 2707)
Link: https://ncbi.nlm.nih.gov/gene/2707
Set type: gene perturbation
Association: gene-gene associations by differential expression of gene A following perturbation of gene B
Measurement: gene expression by L1000 assay

Increased expression (250):
NFKBIE, TXNDC9, SLC26A2, LPXN, RGS1, TSPAN13, AGR2, MOXD1, VEGFA, TFPI2, MATN2, LRRC17, EFNB2, MEIS1, GULP1, AHNAK2, PFN2, PFKP, SFRP1, PTCH1, NEBL, SEMA3C, ABCG1, POSTN, GPM6B,
TCF4, SIRT3, CDCA4, HOPX, MPPED2, PHACTR2, CXCL13, UBL3, RB1, MBL2, NEAT1, DCBLD2, AREG, ANKRD28, F2RL1, ESR1, CXCL2, CTSB, GALNT12, ADAM28, MGP, CHCHD7, SORBS1, HSPA1A, PDE8B,
UCHL1, CDS1, ABCA1, EDNRA, IDS, ZNF589, IL1R1, FOXF1, ID1, ZC2HC1A, SPARCL1, MECOM, AHR, CST1, TMEM243, DST, CXCL9, FABP7, CLIC5, CNIH3, DHDDS, EFHC1, TNS3, PLOD2, TOX,
IGF1, FBN2, GRIA2, SFRP4, HPGD, AMDHD2, BAG2, TXNIP, ST14, CXCL3, DMAC2L, SLIT2, PSMD10, AP1S2, IQGAP2, GPR137B, LAMB1, CD2AP, BHLHE41, GZMA, FMO2, CNTN1, SATB2, CCNB1, CD52,
ESRP1, LEPROT, EPCAM, PIK3R1, KLF3-AS1, CNPY3, GZMB, SCG5, PCK1, MITF, RGS13, A2M, CAPG, RARRES1, BCL2A1, HCRTR1, ERAP2, PHYH, PMP2, SEL1L3, PFKL, CADM1, ATP5F1C, AKR1C2, RRAGD,
GSTO1, WT1, SMYD2, VAV3, PTPRCAP, SPON1, UFM1, TDP2, KRT18, AKAP11, PTGER3, IDO1, WWTR1, ACAA1, VWA8, MIR22HG, PLTP, PARD3, MAP7, PDE4DIP, IGFBP5, RAP2A, CPM, GMDS, ADH1B,
SMPDL3A, PHF3, PIGP, DNAJB9, LUM, MREG, EYA2, DNAJB2, PLCB4, PCP4, ZBTB38, SPATS2L, L1CAM, SERPINB6, FZD6, OARD1, ADAMTSL3, ACVR1, TMEM126B, CTSC, SEMA3B, ATP13A2, RANBP2, ZBED5, SEMA3A,
TNFAIP3, NAB1, GRB10, TGM2, DMTF1, NRCAM, SLC4A4, ABHD6, GDI2, SLC35A3, STEAP1, DOCK9, SLC25A38, PLK3, TSC22D1, EGR2, GALNT7, FOXG1, TRIM22, ADAMDEC1, CDC5L, PURA, SLC35D2, CAB39, HMGA2,
STARD13, ISG20, NRN1, TTC3, AHI1, CEL, DAAM1, MET, RCAN1, PACSIN3, ACSL5, PSMD14, GUCY1A1, HSPA14, HLA-DQA1, DARS1, CHRNA9, MALT1, NR2F1, CCNA1, TMEM260, MFSD6, TSPAN1, KLF9, PHF11,
IRF1, SLC47A1, PLN, BLNK, TBC1D8, PEX11B, PLS1, BIK, CCL5, SYT17, BBX, ADGRL2, CAPN6, DDX11, ANK3, LYN, RAB20, CYB5R2, FUCA1, CYB5R1, HAMP, MAGT1, TACC2, HOMER1, TOGARAM1

Decreased expression (250):
S100A9, S100A8, CASP10, KRT14, CSTA, E2F2, ELANE, CHST15, S100A12, ADI1, TCN1, LGALS13, CFD, PIP, LCN2, KRT17, CA2, SCGB2A2, RTN2, CLC, NPTX2, S100A7, AZU1, RNASE2, TMEM45A,
OLFM4, BPI, PRTN3, NID1, RPS4Y1, RNASE3, MS4A3, ACD, NXN, AGTR1, AZGP1, CEACAM6, LTF, DCLK1, SCGB1D2, CPB1, DEFA4, KRT13, KAZN, ARNT2, CTSG, HIRA, ALOX5, KLF2, SLC6A8,
CARMIL1, TBC1D9B, CA12, SDC1, GABRP, KRT5, H1-2, CDC42SE1, CAV1, CRABP2, CEACAM8, TRIM29, RHOB, LYPD3, CDC42, SERPINB5, EEF1A2, PDZK1IP1, WWC1, PMP22, ITGAM, CD99, LMNB1, PLBD1, MYB,
NTRK2, H2BC12, PRG2, MSRB1, NINJ2, IL1RN, CES1, FST, AQP3, FEZ1, CCN5, KCTD12, TLCD3A, PPL, DNAJA3, ALOX5AP, CD40, ADCY9, CCNF, PAPSS2, EIF1AY, CENPE, SIRPA, RTN3, ABHD4,
IKZF1, PI3, CEACAM5, TRIB3, HNRNPA0, MNDA, FCN1, CPOX, NUP50, SORBS2, KIF20A, SPRR1A, FGR, SNAP25, KDM5D, PENK, SLC25A13, MGAM, HBD, ACKR3, EMP3, FTO, NUSAP1, SPRR1B, TK1,
ENAH, GLTP, CKAP4, LPAR6, KRT1, FKBP9, SNX10, KRT15, PCCB, PIEZO1, CCL20, EXT1, ARL2BP, HEATR1, DUOX2, CYP1A1, TGFBR3, HK3, GNE, CDKN2C, TNFAIP2, ZBTB18, GATAD2A, TLR4, ALDH1B1,
PCSK6, LSM5, FGFR2, HNRNPH1, SUB1, MPO, PTGER4, ADIPOR2, JPT1, ZC3HAV1, STK38, RXRA, KCNQ2, JCHAIN, MMP10, NREP, SNRNP40, RAPGEF5, RIN3, NFATC3, JUND, IFIT3, DSC2, CNN3, FGFR3,
GSDMB, PON3, IRAK3, GASK1B, NRGN, DEFB1, NCF1C, CALML3, GAL, CX3CR1, P2RX1, MRPL11, KRT19, MAOA, RNPS1, CRIM1, FBLN2, PLPPR1, ORC1, ASGR2, SLCO3A1, VASP, HOMER3, ISYNA1, CRYM,
BPGM, PCK2, SHOX2, QDPR, KLK5, DMBT1, HNRNPM, S1PR1, NFE2L2, YBX3, CDK11A, GPM6A, SELL, FNBP1, TM4SF4, BST1, RRM2, HACD3, NAA60, CREBBP, NCAPD2, GNA11, TKTL1, OIP5, CLEC3B,
APOB, ICAM2, NECAP1, CNOT6, TOB1, TMSB15A, REG3A, S100A6, DEFA6, SFN, DHCR24, HMGCS1, DEPP1, PHB2, ANGPTL2, SERTAD2, CEACAM1, MMP7, GIMAP6, ASS1, DEFA5, NFE2, FAM171A1, C4BPB, COLEC11
